CPC006 NCIH596 6H-b675700.cdx-0.04
Homo sapiens, Enrichr library LINCS L1000 Chem Pert

Set type: genes differentially expressed after treatment with a drug or compound
Resource: https://clue.io/

Up-regulated or higher (74):
CARMIL1 HAVCR1 PCMT1 CORO1A UBR7 CETN1 AKIRIN2-AS1 MVB12B PTPN21 TXNRD1 ATP6V0A1 PPP1R14B PHKB GTF2H2B NBR1 CDH3 BMP15 ITGB1 DVL1 TJAP1 TBC1D1 UBQLN2 MELK POU3F2 MT1G
UBE2C CYP2R1 DR1 OGT RPL18 CACNA1D MOCS2 IGHMBP2 C5 ATXN10 WASHC3 PMS2P5 HUS1 HOMER2 RBKS IL6ST DTNA ARID5B ZNF451 AP2S1 IGHM XK ETF1 COPS8 TNFRSF11B
ITGB5 MTMR7 TM4SF1 MEIS3P1 KNG1 MAP2K2 NCR3 MPZL1 ZNF586 GABPB1 KRIT1 MNAT1 DICER1 TIMELESS HUNK HSD17B10 EMC7 RPA2 SPINK2 AKR1A1 CDK18 TRPM3 ADH5 AKR1C3

Down-regulated or lower (88):
HDAC6, PTPRK, PSMG1, CASKIN2, ZNF821, GABRA4, CASP6, HLA-DRA, DNAJC4, ABCA5, MAPKAPK2, ATXN7L1, BHLHE40, HLF, DDX27, USP14, HSD17B12, CENPM, LINC01565, HLTF, RAB27A, ALMS1, POP4, CRB1, ARPP19,
CHKA, BLNK, DCAF8, ATG2B, BCLAF1, RAB11FIP2, DCP1A, CDKN2D, BNC2, CCL5, ATP2A3, CDKN1C, GGA1, BCAT1, CCDC33, CNTNAP1, DHRS2, HADHB, APOD, B3GALT1, DRD1, KAZN, ASGR2, ADCY2, KYAT3,
AICDA, TMEM230, KIAA0753, ATP6V0A2, DCPS, BCAT2, CA4, RPAP1, AP1S1, FOXG1, EHMT1, RFX5, NOC2L, AP3S2, COMT, BCL2, BRCA2, YWHAE, ASH1L, ADM, AMACR, BMP8A, ARPC2, ZNF862, APEH,
AKR1C1, NTRK2, FGA, CCDC40, APOC4, ZSCAN12, BLK, CELSR3, CD164, DNAH3, CDK16, CRCT1, CHIC2
